Organism: Homo sapiens
Source: Harmonizome dataset CMAP Signatures of Differentially Expressed Genes for Small Molecules
Set type: small molecule perturbation
Association: gene-small molecule associations by differential expression of gene following small molecule perturbation
Measurement: gene expression by microarray

Increased expression (99):
WDFY3, CDK18, PTGER4, SCN11A, GPR183, PRB4, ACAP1, AJAP1, PCSK6, ALOXE3, GRM7, MELTF, SLC30A3, CRMP1, EDN3, SLC24A1, FBXL7, TSC2, RBFOX2, RUNX1, CORO2B, ATP2B4, BIN1, ZNF76, CACNG1,
NOTCH4, WNT6, ADAM22, SLC17A4, FCGR2C, COL4A2, TAPBPL, TNFRSF9, NPR3, FRMD1, HTR2C, DNAJC16, BAZ2A, LILRA6, SBNO1, C10orf95, PHLPP2, HHAT, STS, NOVA2, SLC24A2, SLC2A9, SLC1A7, MLANA, NFATC1,
HROB, STAC, OR2H2, TRIM36, OR1E1, POU5F1P3, PVT1, IHH, SLC16A3, NPAT, MYL4, TCF25, PCDHB6, RIMS2, CTIF, CCL21, CA9, NR4A1, SSX3, MXD4, AMN, ITGBL1, DCHS2, RNASE2, RASIP1,
SPTB, PLK3, APOBEC3C, THSD4, ITGA2B, CEP112, DMWD, GDF5, VTCN1, ICAM5, FHL1, NR6A1, PGAP3, MTA2, FGF2, CDHR2, RNF39, LAIR1, NGF, TSSK2, SULT4A1, SORBS1, ADGRB3, COL4A1

Decreased expression (99):
- BEX4 (brain expressed X-linked 4)
- SCARA3 (scavenger receptor class A member 3)
- SNX15 (sorting nexin 15)
- KANSL1L (KAT8 regulatory NSL complex subunit 1 like)
- GMEB1 (glucocorticoid modulatory element binding protein 1)
- ZNF573 (zinc finger protein 573)
- BRAF (B-Raf proto-oncogene, serine/threonine kinase)
- GUSBP3 (GUSB pseudogene 3)
- SKI (SKI proto-oncogene)
- EXOC6B (exocyst complex component 6B)
- C5 (complement C5)
- HIVEP3 (HIVEP zinc finger 3)
- GPR157 (G protein-coupled receptor 157)
- DMTN (dematin actin binding protein)
- TAF4B (TATA-box binding protein associated factor 4b)
- GTF2A1 (general transcription factor IIA subunit 1)
- PDZRN3 (PDZ domain containing ring finger 3)
- STRN (striatin)
- SPAG4 (sperm associated antigen 4)
- DDX51 (DEAD-box helicase 51)
- TTBK2 (tau tubulin kinase 2)
- DNASE1L2 (deoxyribonuclease 1 like 2)
- ERO1A (endoplasmic reticulum oxidoreductase 1 alpha)
- LIN7A (lin-7 cell polarity scaffold A)
- A1CF (APOBEC1 complementation factor)
- ZNF675 (zinc finger protein 675)
- SERPINA5 (serpin family A member 5)
- PER3 (period circadian regulator 3)
- MED31 (mediator complex subunit 31)
- TENT5C (terminal nucleotidyltransferase 5C)
- SP1 (Sp1 transcription factor)
- UCN (urocortin)
- ROBO3 (roundabout guidance receptor 3)
- SMARCD3 (SWI/SNF related BAF chromatin remodeling complex subunit D3)
- TM4SF5 (transmembrane 4 L six family member 5)
- TOR4A (torsin family 4 member A)
- STON1 (stonin 1)
- DNAJA4 (DnaJ heat shock protein family (Hsp40) member A4)
- LYRM9 (LYR motif containing 9)
- ELSPBP1 (epididymal sperm binding protein 1)
- PADI3 (peptidyl arginine deiminase 3)
- SNTA1 (syntrophin alpha 1)
- ITGA3 (integrin subunit alpha 3)
- TRAPPC14 (trafficking protein particle complex subunit 14)
- CTAGE9 (CTAGE family member 9)
- FGL1 (fibrinogen like 1)
- CACNA1H (calcium voltage-gated channel subunit alpha1 H)
- TPSG1 (tryptase gamma 1)
- IFT81 (intraflagellar transport 81)
- APOLD1 (apolipoprotein L domain containing 1)
- BLNK (B cell linker)
- LOC157562
- NPFFR1 (neuropeptide FF receptor 1)
- DSCAM (DS cell adhesion molecule)
- ZNF639 (zinc finger protein 639)
- NPIPB3 (nuclear pore complex interacting protein family member B3)
- TCP10L3 (t-complex 10 like 3 (pseudogene))
- CSTA (cystatin A)
- PARP3 (poly(ADP-ribose) polymerase family member 3)
- ODAD2 (outer dynein arm docking complex subunit 2)
- ATP10D (ATPase phospholipid transporting 10D (putative))
- CYP17A1 (cytochrome P450 family 17 subfamily A member 1)
- CIDEB (cell death inducing DFFA like effector b)
- PLEKHA2 (pleckstrin homology domain containing A2)
- RNF208 (ring finger protein 208)
- SAYSD1 (SAYSVFN motif domain containing 1)
- GFI1 (growth factor independent 1 transcriptional repressor)
- CLBA1 (clathrin binding box of aftiphilin containing 1)
- NFKBIB (NFKB inhibitor beta)
- TRDMT1 (tRNA aspartic acid methyltransferase 1)
- S100A7 (S100 calcium binding protein A7)
- SLC52A1 (solute carrier family 52 member 1)
- CENPO (centromere protein O)
- TSGA10 (testis specific 10)
- ATAD5 (ATPase family AAA domain containing 5)
- MINDY3 (MINDY lysine 48 deubiquitinase 3)
- NT5DC3 (5'-nucleotidase domain containing 3)
- USB1 (U6 snRNA biogenesis phosphodiesterase 1)
- SOAT2 (sterol O-acyltransferase 2)
- TMC7 (transmembrane channel like 7)
- TEFM (transcription elongation factor, mitochondrial)
- NEK11 (NIMA related kinase 11)
- CORO7 (coronin 7)
- SNAPC2 (small nuclear RNA activating complex polypeptide 2)
- LOC257152
- PUS7L (pseudouridine synthase 7 like)
- KLF11 (KLF transcription factor 11)
- PCDH17 (protocadherin 17)
- RNF125 (ring finger protein 125)
- ALOX15 (arachidonate 15-lipoxygenase)
- ZNF204P (zinc finger protein 204, pseudogene)
- DNAI7 (dynein axonemal intermediate chain 7)
- RAB30 (RAB30, member RAS oncogene family)
- EPHX2 (epoxide hydrolase 2)
- ASPHD1 (aspartate beta-hydroxylase domain containing 1)
- TRIM21 (tripartite motif containing 21)
- SLC67A1-AS (SLC67A1 antisense RNA)
- CXXC4 (CXXC finger protein 4)
- CATSPERZ (catsper channel auxiliary subunit zeta)

Set: oxaprozin-4352
